Gene set: AD-98-UM13_0.1uM
Species: Homo sapiens
Database: Harmonizome dataset NIBR DRUG-seq U2OS MoA Box Gene Expression Profiles
Description: Dose=0.1uM, 1-Benzyl-5-methyl-2-piperazin-1-ylbenzimidazole, 5-HT3 Antagonists targeting HTR3B, HTR3C, HTR3D, HTR3E (Novartis, 10614626)
Link: https://pubchem.ncbi.nlm.nih.gov/compound/10614626
Set type: drug perturbation
Association: gene-drug perturbation associations by differential expression of gene following drug perturbation
Measurement: gene expression by RNA-seq

Increased expression (3):
- FAU (FAU ubiquitin like and ribosomal protein S30 fusion)
- NDUFB7 (NADH:ubiquinone oxidoreductase subunit B7)
- POLR2L (RNA polymerase II, I and III subunit L)
